Organism: Homo sapiens
Source: Harmonizome dataset LINCS L1000 CMAP CRISPR Knockout Consensus Signatures
Set type: gene perturbation
Association: gene-gene associations by differential expression of gene A following perturbation of gene B
Measurement: gene expression by L1000 assay

Increased expression (249):
ADIRF, CXCL9, SSBP2, AKR1C2, SPINK1, FGFR3, TIMM17B, AKR1C1, CXCL14, CA2, TMT1A, CYP4B1, GNG11, IDO1, TNS3, NPTX2, MT1M, SERPINF1, AKR1C3, CPE, LYZ, RARRES2, RGS5, CFH, CFB,
CCL19, ALOX5, SLC30A1, COPS7A, SCNN1A, C1QB, JCHAIN, CTSH, S100P, TFPI2, LSM5, C1QA, KRT19, SKAP2, PPP1R3C, ST6GAL1, SH3BP4, DEFB1, TGFB3, GPX1, LUM, DCN, SLC24A3, SPRED2, SST,
THY1, FLRT3, LMO2, SERPINA1, GAREM1, GPX2, LDB2, FBLN1, COBLL1, FGF13, NPY1R, EGLN3, CP, SNCG, TPSAB1, IGFBP5, MPC1, MAST4, CYB5A, LY6E, CRISPLD2, SECTM1, MAF, TBC1D9, TOX3,
PRDX2, ENTPD3, ANPEP, FGL2, RBM47, CAMK2N1, SERPING1, APOL1, TNS1, S100A2, SPON2, PRKAR2B, MPZL2, THBD, PCDH17, CXCL10, FIS1, TIMP3, FGG, FRZB, RPA3, PFDN4, PPARG, MET, RNF128,
PSCA, TYROBP, MX1, TSPAN12, GSTT1, MIR22HG, PSMF1, ASPH, DNAJA3, MNDA, MXRA5, AEBP1, ASNS, LPAR2, ETS2, COXFA4L2, CAPZA2, XPO7, TNFAIP6, MAOA, C2, ASPN, KRT18, LAMP5, PERP,
A2M, ACP5, OAS1, TFRC, HIGD1A, C3, AQP3, VCAM1, SPINT1, TRIM22, PLAAT4, EPS8, COL5A2, TFPI, RIN2, FCGR2A, RGCC, KRT13, PLN, GNG10, CDH1, CEACAM6, TXLNA, GSTM3, FZD5,
CCND1, SLC19A2, MT1F, STK24, FKBP1B, EHF, PLEKHF2, C1R, LIMCH1, ST3GAL5, UGCG, EPCAM, RCAN2, IFI44L, CXCL13, HSD17B2, BEX1, LDOC1, PLPP1, ASAH1, TRIB2, CLEC7A, GLUL, LOC105375355, APOBEC3G,
ID1, TAP1, AOC3, EMP2, FAM13A, CAPN1, PLXNC1, TLE5, PRKCZ, SNAI2, LRRC17, CD93, TXNDC9, SETBP1, FBLN2, STXBP2, LXN, METTL5, ZFPM2, TWF1, AHR, CPT1A, EIF1B, MS4A4A, GPNMB,
STEAP1, RSAD2, ENPEP, HLA-DPA1, VAMP8, CNPY3, CCK, ACSL1, PTGER3, TBL1XR1, CST3, LAMA2, PRKCI, SMARCA2, CEL, LAMA5, FAM149A, RGS16, MMP11, RAB25, WASHC4, IDH3A, UROD, NNMT, OLFML3,
EPHX1, FCER1A, FXYD3, MARCHF1, SHROOM2, R3HDM4, GUCY1B1, SAMSN1, DYNLL1, AMIGO2, TSPAN13, TOM1L1, NFE2L2, PGCKA1, THBS4, SLC2A1, TMEM176B, FARP1, GSR, APOLD1, PPL, C1S, FYN, HOPX

Decreased expression (250):
SLC5A6, GABRP, BMP4, CXCL5, LTF, IKBKE, FABP7, CRABP1, TIMM22, PROM1, TUBA1A, MYBPC1, TKTL1, MMP7, NES, BCL2A1, ADGRE1, LGR5, PIP, NLRP2, FABP5, IGFBP2, RTN2, CXCL8, RELB,
SRPX, KRT81, ALCAM, NRCAM, ABLIM1, MYB, ACTN1, DKK1, FAM171A1, PTGS2, EFNB2, DLX2, SFRP1, PTGER4, SLC16A1, HOMER3, SYNM, IER3, XIC, CHEK1, IRS2, POPDC3, SPRY2, APOD, MCTP1,
CXCL1, PDE4B, AKAP12, CRYBG1, DUSP2, CYP1B1, DLST, HACD1, PRUNE2, ANXA1, KCNMB1, DMD, CD59, HOXC6, LYN, PRAME, SPINK2, GLIPR1, HBEGF, POLR3G, GPR88, PRKCA, CLDN3, TPD52, B4GALT6,
TOX, COG7, ZFP36L2, PADI2, SOX10, OAT, HIP1, FGF9, DCUN1D4, CXCL3, IL13RA2, SACS, OPRPN, LGALS1, CEMIP, TNC, TOB2, LRP4, NDP, MFAP2, WWTR1, NOP53, MIA, CADM1, PTPN7,
LRRN3, PITX3, CD9, ACP6, OXTR, IRX5, CHI3L2, CXCL6, IER2, CRABP2, SAMD4A, CDH17, BTNL8, UBAP2, TG, EREG, CDCA4, BIN1, FOSL1, PPP1R13L, CHD7, TSHR, NPR3, ACTA1, SYT11,
TARBP1, FGF1, MS4A1, ZBTB38, LCP1, ADGRA3, LPIN1, SRSF5, ADA, CASP10, BIRC5, EGR2, CRELD2, PUF60, TSPOAP1, SNHG14, COL9A3, KIAA0753, STAT3, PRPSAP1, FAIM, LIG1, LINC00623, RFC5, PRKCQ,
SNAP25, MKNK1, PNMA2, TUBB2A, ADORA2B, MXI1, NFATC3, ITGB3, CITED1, SAV1, TCTN2, MB, HAUS6, BUD23, F2R, CHI3L1, SHB, RCAN1, CHRNA3, CDH3, S100A7, RRAGD, PTHLH, CD1B, DRC9,
TEX10, BBX, NR4A3, TMEFF1, PDE4A, SVIL, MIPEP, CCN2, SNAPC1, SLC75A1, CKM, AMACR, CDK5RAP3, ROPN1B, RPS6KA1, PIGR, VTCN1, NUDT9, RCBTB2, TRIB3, PLOD1, SDF2L1, GPM6A, LCT, BCAT1,
IL33R, ODAM, GPX7, ALDH1A2, FXYD5, SLC67A1, NFIL3, ZNF426, PHLDA2, RAB11FIP1, NFKB1, SLC12A2, F12, PLAUR, CLDN8, MSL1, PDLIM4, TUBB2B, SPOCK1, STK38L, JUNB, NEDD9, RPIA, MICB, ITK,
EPHB3, ATP8B4, STAC, ACTN2, MICAL3, NMB, BAMBI, ELF5, SMCO4, EFHD1, MED6, TREM1, MYH10, TCN1, TARP, ETHE1, PCP4, KRT15, RHOF, GALNT6, SCD5, TCF7L1, DENND2B, EDN3, FAM124B

Gene set: BCL9L
B-cell CLL/lymphoma 9-like.  (NCBI Entrez Gene Database, 283149)
Link: https://ncbi.nlm.nih.gov/gene/283149
